Organism: Homo sapiens
Source: Enrichr library Sciplex Drug Perturbation Signatures 2025
Set type: genes differentially expressed after treatment with a drug or compound
Resource: https://jaspar.elixir.no/

Up-regulated or higher (500):
ABHD12, ABHD2, ABI1, ACBD3, ADAMTS17, ADAMTS19, ADAR, ADCY1, AFF1, AFF4, AFG1L, AFTPH, AGAP1, AKAP10, AKAP9, ALCAM, AMIGO2, ANAPC10, ANAPC5, ANKRD12, ANKRD17, ANXA7, AP1G2, APPL2, ARFGEF1,
ARFGEF3, ARHGAP10, ARHGAP12, ARHGAP24, ARID5B, ARL6IP1, ARPC4-TTLL3, ARSG, ATF5, ATF7IP, ATG14, ATOSA, ATP2B1, ATP6V1G1, ATP9A, ATRX, BABAM2, BARD1, BBS4, BCAS1, BICD1, BMPR1B, BPTF, BRWD1, BTBD9,
BUB3, C2CD5, CABLES1, CADM1, CALCR, CAND1, CASK, CASP8AP2, CBFA2T2, CCDC125, CCDC148, CCDC170, CCL5, CCND1, CCSER1, CDV3, CENPE, CEP290, CFAP44, CHML, CHST15, CIB1, CLDN3, CLIC3, CLSTN1,
CLSTN2, CLU, CMBL, CMTM8, CNKSR3, COBL, COIL, COL4A5, COP1, COXFA4, CPNE3, CREBBP, CRIM1, CROT, CSNK1D, CSNK2A2, CTDSPL, CXCL14, DCAF6, DCAF7, DCAKD, DCDC2, DCUN1D4, DDOST, DDX17,
DDX24, DDX6, DENND4C, DHX36, DIDO1, DMXL2, DNASE1, DNM1, DNMBP, DOCK7, DPH6, DSCAM, DSPP, ECPAS, EFCAB6, EIF2AK2, EIF3A, EIF4A1, EIF4B, ELAPOR1, ELP2, EMC4, EML4, EML5, EMP2,
EPHA6, ERBB3, ESR1, EVL, EXOC1, FAM120A, FAM193A, FAXDC2, FBP1, FGF12, FHIP1A, FOXN3, FOXO3, FOXP1, FUT8, FXYD3, GATA3, GDI2, GFPT1, GLRA3, GNA14, GNAS, GNB1, GOLGA4, GOLGA8B,
GOLGB1, GPS1, GRB2, GREB1, GULP1, GYS1, H2AC6, H2BC8, HECW2, HELZ, HERC1, HIF1A, HIPK2, HMCN1, HMGB1, HNRNPC, HRNR, HSH2D, HSPB1, IFI6, IGFBP4, IGFBP5, IGSF1, IMMP2L, INPP4B,
INPP5K, INTS14, IRS1, ISG15, ISG20L2, ITCH, ITFG1, ITGAV, ITPR2, JAK1, KANSL1, KAT6B, KAZN, KCTD3, KDM4A, KDM4B, KDM5A, KIF13A, KIF1C, KIF21A, KLF3, KLHL24, KMT2C, KPNB1, KRT18,
KRT19, KTN1, LARGE1, LARP1, LARP1B, LDHA, LDLRAD4, LGALS12, LGALS3, LMBR1, LOC112694756, LPCAT3, LRBA, LRRC47, LRSAM1, MACC1, MACO1, MACROD2, MALRD1, MAML3, MAN2A1, MAP3K1, MAP3K2, MAP3K21, MAP3K3,
MAPK8, MAPKAP1, MARCHF1, MAST2, MBTPS1, MCM6, MCM9, MDM4, MECOM, MECP2, MED13L, MEF2A, MEPCE, MGAT5, MLEC, MLPH, MON2, MREG, MRPL13, MSI2, MTCH2, MTSS1, MUC5B, MUSK, MYL12B,
MYO10, MYO5B, MYO5C, MYO9A, N4BP2, NAALADL2, NAPEPLD, NASP, NAV3, NBEA, NBR1, NECAB1, NEDD4L, NEO1, NHS, NIPAL3, NMD3, NME3, NOD1, NOL4L, NOL9, NPNT, NQO1, NR2F2, NRCAM,
NRIP1, NT5DC3, NUCKS1, OPHN1, OSBPL10, OSBPL1A, PABPC1, PACS2, PARD6B, PATJ, PCED1B, PCLO, PDLIM5, PHACTR2, PHACTR4, PHF21A, PHIP, PIGU, PITPNC1, PITRM1, PLIN3, PLK2, PLOD2, PLXDC2, POGZ,
POU2F1, PPDPF, PPFIA1, PPIA, PPP1CB, PPP1R13B, PPP1R15B, PPP2R3A, PRKAG2, PRKAR1A, PRLR, PRPF4, PRRC2C, PRSS23, PSMD4, PSMF1, PTPN12, PTPN13, PTPN14, PTPRA, PTPRF, PUM3, QSER1, RAB21, RAB31,
RAB3D, RAD51B, RALGAPA1, RALGAPA2, RAP1A, RAPH1, RASSF8, RBM12B, RBM15, RBMS1, RBMX, RBSN, RDX, RERG, RHOBTB3, RICTOR, RLF, RNF10, RNF24, ROCK2, RORA, RPL10A, RPL12, RPL13A, RPL3,
RPL32, RPL36, RPL36AL, RPL39, RPL4, RPL5, RPL9, RPS27L, RPS3, RPS6, RPS8, RPS9, RRM1, RRM2B, RSL1D1, S100A10, SACK1B, SAMD1, SAR1A, SASH1, SATB2, SCAF11, SCAPER, SEC62, SECISBP2L,
SEMA3C, SEMA5A, SETD5, SETX, SEZ6L2, SFSWAP, SGCG, SGSM2, SH3BP5, SIKE1, SIL1, SKAP2, SLC24A3, SLC25A13, SLC38A1, SLC38A2, SLC39A6, SLC7A2, SLC9A8, SLCO3A1, SMC3, SMC5, SMG6, SMIM14, SMYD3,
SPPL2A, SRP72, SSBP3, ST6GALNAC2, STARD13, STAT3, STC1, STC2, STK38, SYNJ2BP, SYTL2, SZRD1, TAB2, TACC1, TADA3, TASOR, TAX1BP1, TBC1D4, TBC1D5, TBCK, TCEAL6, TET2, TET3, TFDP2, TFF1,
TFG, THADA, THBS1, THOC1, THRAP3, THSD4, TLN2, TM7SF3, TMEM127, TMEM131, TMEM131L, TMEM135, TMEM160, TMEM164, TMEM184C, TMEM192, TMEM263, TMSB10, TPR, TRERF1, TRIM33, TRIM37, TRIM56, TRPM7, TTBK2,
TTLL10, TUG1, TXNIP, TXNRD3, UBE2E2, UBE2H, UFL1, USP37, USP42, UTRN, UVRAG, VPS13A, VPS13B, VPS13C, VPS28, VPS72, WASF2, WDR27, WDR59, WDR70, WIPI1, WWC3, WWP2, WWTR1, XBP1,
XIAP, XPR1, XRCC2, XRCC5, XRRA1, XYLT2, ZFHX3, ZFYVE28, ZKSCAN1, ZMIZ1, ZNF106, ZNF117, ZNF148, ZNF217, ZNF281, ZNF43, ZNF512B, ZNF770, ZNF91, ZNHIT1, ZNRF1, ZRANB3, ZSWIM6, ZSWIM8, ZZEF1

Down-regulated or lower (500):
SF3B3, DNA2, DOCK1, TMEM150C, EIF4G1, WWOX, NR6A1, LIN52, CIZ1, PRRC2B, DNM2, ARID1B, TRIM28, MTCL2, SLC25A2, VCL, PPM1D, BMPR2, CTNND2, FREM2, MLLT3, KIF22, FAM177A1, SEPTIN9, MARK3,
LRIF1, ATXN2, USP14, MYO6, WDR62, CDYL, MYH9, PUM2, UBAP2, FER, RNF19A, CERCAM, SND1, HIVEP3, MACROD1, NPEPPS, NIPBL, NUDCD1, RTF2, SCARB2, FBXL20, RPTOR, SRP54, KDM7A, SYNE2,
H3-3B, PPA2, GAPDH, UTP4, ASPM, SPTLC2, RGS12, CACNG4, RTN4RL1, NUDC, SPTAN1, BRIP1, PALLD, PPP1R10, TUBB, LDLRAD3, CNOT10, KDM3B, LDLR, VMP1, TANGO6, TUBD1, NPLOC4, NCS1, QKI,
ERO1A, ALG8, PNN, PFKFB3, CFDP1, ILF3, NAV1, ETF1, BAZ2B, MYO9B, KNL1, TOP1, PUS7, FLII, ITPK1, CRTC3, LMX1B, RPSA, AP3B1, RGS3, P4HB, RNGTT, KIAA1671, PRKD2, HLCS,
GOLM2, FLNA, PRR11, PBX3, DAG1, AUTS2, TOM1L2, ENO1, GINS1, STK24, CANX, RPS17, CARMIL1, TMEM245, CHCHD3, PLOD3, RNF138, EDRF1, ECHS1, RANGAP1, RPL30, MYO19, POTEF, MAPK6, ZFP36L1,
ZFAND3, CD276, LITAF, PAWR, COX7A2, TGFB2, FANCI, SRPK1, SMURF2, RBL2, PTGES2, APPBP2, TOR1AIP1, RPS2, PLK1, ZMYM5, RHEB, OGFR, ARMH3, JAK2, ADARB1, NIPSNAP1, ANLN, ATE1, GPC6,
SELENOI, UBE2M, SMARCA2, SIPA1L3, UIMC1, POLR2A, GAS2L3, LRRFIP1, MYO1B, KMT2E, CUX1, MKI67, GMEB1, JMJD1C, ASCC3, HSDL2, TUFM, RPL29, SPG7, COX5B, CALU, RNF111, PRKAR2A, EWSR1, GINM1,
DDX54, SUPT16H, PPM1G, PRC1, SMC4, SDHA, ABL1, BAZ2A, MAP3K5, CCNI, VTI1A, EPHB4, GRHL2, SKA2, TTC28, RFX7, PDCD11, PTGES3, RFWD3, ATP6AP1, NLN, YWHAQ, SLC7A1, KANSL1L, CTSD,
CLTC, SCFD2, FBXW11, WAPL, INSR, ODF2, SIPA1L1, PSMD1, STIL, USP34, PRIM2, SINHCAF, CAMK1D, PACSIN2, GNPDA1, ENOSF1, PKM, TMEM64, ZC3H3, MCM3AP, ZNF638, GLYR1, PHC3, FANCM, MYB,
TWSG1, PFN1, PRPF8, AK1, ANO6, CLPTM1, ARHGAP35, DDX42, CYB561, DDX50, BIRC6, GPR137C, SPOPL, KIF1B, ANKRD13C, COMMD1, YWHAZ, PNPT1, VPS53, PRKRIP1, EIF4G3, NETO2, INTS8, TAF13, GPATCH8,
SLC9A7, RHPN2, NSD2, UBR3, LARP4B, INO80E, ECE1, RALGPS2, WDR20, USP8, PAK4, NONO, SMG5, STRN3, GSPT1, MIS18BP1, HUWE1, RPS5, COX8A, APOD, MYO5A, LLGL2, PITPNA, HDHD3, CFAP161,
RTF1, CD81, ABCB9, BCAS3, ZMYM2, TMED10, ABCC3, CREB1, KDM2A, DLGAP5, ANXA2, WDFY2, FOXK1, DDX27, ADCY9, RPL37A, SPINT2, BAZ1A, ANKRD52, CYRIB, CCDC6, ATP11C, TENM3, RAB3GAP1, HSP90AA1,
DHCR7, ATP6V0E1, LIMS1, PDXK, NUP214, MDN1, MAD1L1, YLPM1, SRGAP1, SLF2, RNASE1, RPLP0, ACTN1, ERP44, TUBA1B, RBM6, JUP, SCD, RAB10, PHTF1, SLC35E1, CCNF, NAA16, CDH18, ZNF207,
KIF14, IQCE, SOS2, LMNA, NRF1, PSMD2, VKORC1L1, CTBP2, SRPK2, ARIH1, AHCTF1, PSMD11, CTCF, PRKDC, RPS19, DLC1, BRCA1, NDUFS6, IDE, RPL8, RCOR1, GNA12, BCR, BTAF1, SERBP1,
CAMTA1, RAB7A, MRTFA, KLHDC4, SHANK2, TJP2, XRCC6, ZNF431, DTD1, NUP188, RTN3, CDC42SE2, POLK, RABGAP1, ASH1L, VEZT, RAB22A, BCAS4, MICAL3, SPG21, MARK4, NSUN2, VDAC2, CLIP1, PPP1R21,
TIAM1, ZHX3, NPTN, PRKCE, PTRH2, CENPP, NFX1, AGAP3, AZIN1, TSPAN15, UGDH, RPLP1, COX4I1, SREBF1, DNAJB6, DOCK6, PAFAH1B1, RBM23, DHDDS, RAPGEF1, PCBP2, HERC4, ZC3H18, ATP5F1B, MIDEAS,
GATAD2A, CKAP5, FANCA, NCOA3, RTN4, MAP4K5, PBX1, GTF3C5, HSPA8, RPL15, MBOAT7, BRD8, PARD3, SEC24A, AP2S1, MYADM, SQSTM1, EZH2, HNRNPD, NDC80, CENPB, DEPDC1B, TCF25, DTNA, TMCC1,
FOXK2, MSH3, UBAC1, SENP6, MPG, FTO, TUBB4B, ELOF1, SLC7A5, TPD52, ACTN4, NRP1, LAMA5, CA12, PRKCA, TPM4, PRKAA1, TBC1D9, RPN2, H1-10, GCN1, SPTBN1, RNF121, PDIA6, CMIP,
CCT7, DNAJC1, NUP98, TBC1D9B, PDSS2, ADAM10, AP3M1, DCP2, SLC25A1, ERBB4, RNASE3, GTF2I, HSP90AB1, COPE, BZW2, SSR2, BSG, PRAG1, MED27, CUL5, RNF216, SRGAP2, GSE1, CDC27, DNAJC5,
HM13, TMEM120B, AGO2, GNAQ, PARD3B, TLK2, MED13, AHI1, ESYT1, SLC1A5, KIF23, TCF7L2, DENND1A, TMEM214, CHD1L, RPLP2, CTNNA1, GTPBP4, RC3H1, SULF2, FAF1, TPX2, RPS6KB1, RPRD2, IQGAP1

Gene set: MCF7 PF-573228 100NM 24H
